Organism: Homo sapiens
Source: Enrichr library HDSigDB Human 2021
Set type: gene signatures collected for Huntington's disease research
Resource: https://www.hdinhd.org/

Genes (152):
AQP1, AQP4, ARPP19, ATP2B2, ATP6AP2, AZGP1, B3GALNT1, BAG3, BBOX1, BCL6, BTG1, C4A, C4B, C4B_2, CAMKK2, CD44, CHI3L1, CIRBP, CNTN1, CRH, CYP26B1, DDIT4, DHRS11, DNAJB6, DSTN,
DTNA, DUSP6, EFEMP1, EFHD1, EGFR, EMX2, ERBIN, ETV1, EZR, FAM107A, FGF12, FGF2, FLCN, FOXP1, GABRD, GABRG2, GAD1, GAS7, GDAP1, GEM, GFAP, GJA1, GLS, GMFB, GNB5,
GRAMD2B, GUCY1B1, HSPA1A, HSPA8, HSPB1, ID4, IDS, IFITM2, IFITM3, IL17RB, ITFG1, ITGB4, ITPKB, ITPR1, KCNN3, KIFAP3, LAMP2, LAPTM4B, LPL, LRP4, MAFF, MAP2K4, MID1IP1, MSANTD3-TMEFF1, MT1X,
MT2A, MYBPC1, NCALD, NEFL, NFKBIA, NOTCH2, NRCAM, NREP, NSG1, NTRK2, NUDT21, NUPR1, PAFAH1B1, PAK1, PALLD, PAX6, PCP4, PCSK1, PDE4DIP, PEG3, PGK1, PLOD2, PLPP3, PLSCR4, PON2,
PREPL, PRP4K, PRPS1, RAB31, RAB5A, RAB6A, RAB6C, RAB6D, RASGRF1, REEP5, RGS4, RHOBTB3, RNF14, SCAMP1, SCG3, SDC4, SERPINA3, SGK1, SH3GLB2, SLC14A1, SLC1A3, SLC5A3, SLCO4A1, SOX9, SST,
STOM, SYNJ1, SYT1, TAC1, TMEFF1, TMEM14B, TMEM14C, TMEM14DP, TMEM14EP, TMEM47, TMT1A, TOB2, TOLLIP, TPD52L1, TRIM23, TTC3, TUBB2A, TUBB2B, UQCRC2, VAMP1, VCAN, VDAC1, VSNL1, YWHAE, YWHAZ,
ZFP36L1, ZNF652

Gene set: HD Grade 2 Markers In Human Frontal Lobe (HG-U133A) GSE3790
Study: GSE3790
